SCNN1A knockdown 96h A549
Homo sapiens, Enrichr library L1000 Kinase and GPCR Perturbations

Set type: genes differentially expressed after knockdown, knockout, mutation or overexpression of the named gene
Resource: https://clue.io/

Up-regulated or higher (300):
AAK1 ACOT11 ADCY9 ADCYAP1R1 ADPGK AFAP1 AIPL1 ANP32A-IT1 AP5Z1 APC ASB1 B3GALT5 BBC3 BTN2A1 BTN2A2 BTN2A3P BTNL2 BTRC C5AR2 C8orf44 CCDC71 CCDC82 CCR9 CDK13 CDKL1
CELF1 CEP152 CEP41 CHST5 CLTC CMKLR1 CNKSR2 CNTNAP3B CPLANE1 CROCCP3 CSF2 CTAGE1 CTDP1 CYLC1 DAPP1 DCTN2 DELE1 DESI2 DGCR2 DIAPH2-AS1 DNASE1 DOC2A DOCK5 DOCK6 DOP1A
DYM E2F3 EML2 EPM2A EPS15L1 ERC1 EVI5 EXOC7 EXTL3 FAM106A FAM174B FAM204A FAM224A FETUB FKRP FOXE3 FUT4 FZD5 GABARAPL3 GALR1 GCNT4 GDNF GFM1 GJC2 GLS2
GNAT2 GNB3 GNL3LP1 GON4L GPATCH2L GPLD1 GPR157 GPR3 GPR45 GRIK2 GTPBP3 H2BC15 HECW1 HPS1 HPS6 HRH1 HS2ST1 HTR2A HTT IDS IFFO1 IFNA6 IGSF9B IL37 INPP5B
IRGQ ITGA5 ITSN2 KAT6A KCNJ5 KCNMB3 KDM8 KIAA1614 KIAA1654 KLF17P1 KLHL20 KPNA6 KRT83 KRTAP4-7 L3MBTL1 LAMB4 LATS1 LCAT LCOR LGALS8 LIG4 LINC01558 LINC01565 LOC157562 LOC646934
LOC647070 LPAR2 LPCAT4 LZTS1 MAML3 MAPK11 MAST2 MAU2 MBD5 MBTD1 MCFD2 MCM3AP MED18 MIER2 MINDY2 MORC2 MR1 MSH3 MTCL2 MTRF1L MVB12B MZT2B NCLN NEU2 NEURL1
NFATC2IP NOTCH1 NRXN3 NSUN7 NT5DC3 NYX ONECUT1 OR1E1 OR2B2 OR7C1 OR7C2 PAFAH2 PAPOLG PCDH1 PCDH11Y PCDHA2 PCGF3 PDE4C PHF20L1 PHKA2 PIK3C3 PKNOX1 PLOD3 PLXND1 POLD4
POM121L2 POPDC2 PPARA PPARD PRDM10 PRR14L PRRC2C PSMB2 PSMD2 PTAFR PTPRH PVT1 RAB3GAP2 RABEP2 RASAL2 RASGRF1 RAVER2 RBM26 RBM5 RBPJL RFC1 RGP1 RGS6 RNF2 RNF216
RNF40 RORB RPA4 RRH SCAI SCAND2P SCIN SCMH1 SDK2 SIGLEC6 SIGLEC8 SIKE1 SLC17A4 SLC22A13 SLC24A1 SLC25A30 SLC26A6 SLC49A3 SLC4A5 SMAD5-AS1 SMIM2 SNAPC4 SNX13 SP100 SPG7
SRF ST20 ST3GAL2 STK38 STX6 SUGP2 SYNJ1 SYT12 TAAR5 TAF1 TAF4B TAS2R16 TAS2R8 TAS2R9 TASL TBC1D1 TBC1D17 TBC1D2B TBL1Y TBX1 TBX6 TBXA2R TCF3 TCL6 TEAD3
TEP1 TEX41 TINAGL1 TMEM143 TRAF3IP2 TRAPPC14 TRBC2 TRGV5 TRIM13 TRIM21 TRIM62 TRIP11 TRPC4 TRPV6 TWF2 UBA6 UBXN7 ULBP1 UNC45A USP34 UTY VEZT WRNIP1 XIAP ZBED4
ZBTB40 ZBTB7A ZFTRAF1 ZFYVE26 ZHX3 ZKSCAN4 ZNF154 ZNF222 ZNF223 ZNF224 ZNF225 ZNF235 ZNF3 ZNF337 ZNF34 ZNF44 ZNF500 ZNF623 ZNF695 ZNF696 ZNF701 ZNF74 ZNF778 ZNF79 ZZEF1

Down-regulated or lower (300):
GBX1, DNAAF8, AMELX, NOL12, THRAP3, CWF19L1, LBX1, TFAM, RPS10, POU3F1, SEC14L3, PHKG1, JPH3, PPIL6, DUX4L8, HSDL2, RPS2, MKRN2, DHODH, PYGO1, GBX2, MORC1, RPL24, PIGO, HOXD12,
CCDC134, OR10C1, MCMBP, DDX51, CCDC70, RBMXL2, ARPP19, PHGDH, SMYD5, HTR1D, CFL1, ICE2, FGF6, CDKL5, CSTF3, SHMT1, CYP2F1, RBMX, NOL10, RPS18, DDX28, ASIP, TNP2, POU3F3, PLA2G2E,
KCNH4, PSIP1, ATXN3L, GPR25, LINC01963, RPS6, NRF1, DISC1, CCIN, ULK4, PRKN, DYRK1A, KCNA2, IQCK, RAB3IL1, LILRP2, HRH2, SOX14, OBSCN, SNTG2, SPAG11A, RBBP9, RAX, FNDC11, MYH15,
KDM4D, COL19A1, PPP3CB, RPSA, GMEB1, FKBP8, RXFP3, HMMR, EDDM3A, CROCC, RPS4X, IRS4, RPL13A, CACNB1, RPL15, ZNF771, TLX3, GIPR, GRIN2D, GABRR2, HSPB1, FUT7, MBL1P, DUS4L, EFCAB11,
ADAM3A, NLE1, HOXB8, MOS, ECH1, IGHA1, ABCC9, PSPN, SMAD6, MLN, JPT2, SFI1, ANXA2, ACTG1, RS1, CYCS, ZMAT5, MYCNOS, FBXL8, GSC2, LOC100287590, RFX2, IRGC, BBIP1, NDUFB1,
PCDHB11, LHCGR, AANAT, RPL23, RPS29, RARB, UBE2D4, MRPL3, GRM7, ASIC4, BMP10, NTN1, SPEF1, SHH, KSR1, KIAA0586, MIR600HG, APBB1, ABCE1, COX4I1, DGKQ, SRSF3, PCYT1B, GJA8, RPS13,
NRG2, CRADD, MC3R, ST8SIA2, ADRB1, UBAP2L, PITPNM3, BRF1, CATSPERG, TOMM22, GLUD2, LHX5, RSPH14, PADI4, RPS23, MATR3, MRPL12, GPR173, PAK4, MRPL20, DUS2, GTF2A2, TADA3, ITGAE, FOXB1,
NSL1, DNAJC9, CENPO, RANBP1, PRM1, CRISP1, ATF6B, NDUFB6, PLA2G6, ELK1, LSM4, RPL30, CRACDL, GPX5, MYCBP, TAAR3P, NUDT2, ATP2B3, BRSK2, SDHB, GUCA1B, NIPSNAP1, CCHCR1, BIRC5, GPR135,
PLEKHH3, RIBC2, RPS12, ORC4, INSL6, CGGBP1, MLST8, OPRL1, HRH3, EDDM3B, MRPS16, AGFG2, GRIN1, FRS3, FOXD3, CAPN10, PDE11A, TPSD1, POLR2L, RPS20, LMX1B, ZNF335, TIMELESS, OTUD7B, IARS2,
CCAR2, LRRC23, SCN10A, FOXL1, ZNF343, KRTAP5-9, SRRM1, RBM19, MUSK, RGR, ZNF205-AS1, KRT9, IGF2-AS, TMEM97, CRYBA1, PRDM11, MYC, PLA2G3, UCP3, ACTL7B, OPRM1, AURKA, GRID2, CCNA2, DHX34,
THNSL1, CCDC57, OXT, COQ3, TUB, LILRA6, RPL22, HROB, KIF24, SYNCRIP, TRAIP, ANGPT4, RPS15A, SEC23IP, SARDH, RBBP4, SLC25A17, CENPS, OSBPL7, MTREX, RPS27, MTMR8, EEF1G, MAL, CATSPERZ,
LILRB3, MAPK4, CPSF6, AMACR, MTHFR, SZRD1, ADAM7, PRDM8, ZBTB7B, GJA1, ACTL7A, HMGB1, SOX21, TEX13B, TTC12, KAT8, KRT81, TMEM50A, SP2, CENPM, LIG3, CHAF1B, ETV2, RPL27, RGS11
